614 6900 7557
Homo sapiens, Enrichr library LINCS L1000 Chem Pert Consensus Sigs

Set type: genes differentially expressed after treatment with a drug or compound
Resource: https://maayanlab.cloud/sigcom-lincs/#/Download

Up-regulated or higher (248):
BEX3, EFNB2, TAGLN, LGALS1, ITGAE, RFTN1, TERF2, FTO, ALCAM, IL2RG, MT1E, ODC1, ANXA2, CNN3, CALML5, NEBL, POU4F1, QDPR, ANO10, ROBO1, NMT2, MAP7, FLG, GRIA2, ZBTB38,
FGF13, PLP1, LTF, EPHB2, PDLIM2, RNASE3, CST3, FADS1, FSCN1, UBE2E3, BMP2, IGF1, IL6, SELENOW, BANK1, CPE, TEAD4, CHI3L1, CXCL8, PER3, CELF2, ENO2, HNRNPL, AMMECR1, CDC25B,
FAR2, FADS2, SLC26A3, CXCL2, RELN, NETO2, NSDHL, PMP2, NRN1, DNAJA3, KRT10, ADH5, PCSK1, CSRP2, USP7, CAV1, NFATC3, MARCKS, DHCR7, FABP1, RTL8C, DACH1, CDC20, CTSG, DHCR24,
AHNAK, FASN, HAL, LRIG1, CYB5A, IL32, PFN2, HMGB3, LRRC17, DCLK1, CA2, FABP4, NMU, SORBS3, LSM5, ADA2, SPTSSA, TCIM, KRT17, PPP3CA, CHD7, CSF2RB, CCR7, PRMT1, PTGDS,
SYBU, MT1H, CTNNA2, GFAP, LST1, PRG2, KLRB1, ALOX15B, TUBB6, CXCL1, ELOVL5, COL4A5, PIP, SPARC, MSMO1, S100A8, BBOX1, RUBCNL, CCNB2, CX3CR1, SLC25A14, IKZF1, GBE1, CTSV, LAPTM5,
SYT1, RELB, KRT14, BCL11A, DEFA4, IDE, ITK, SNAP25, ABHD6, CYFIP1, ST3GAL5, SERHL2, MT1G, SLC27A2, KLF5, CDH6, BASP1, NMB, ACAT2, KLHL21, UCHL1, VOPP1, SLC15A2, CLCA1, GNAS,
CXCL12, CSTA, NAMPT, SERPINA1, PTGDR, CCL20, CST6, ELANE, F3, RNASE2, NAA15, NOVA1, HOMER3, MMP9, SPOCK2, TIAM1, AIF1, BCHE, IL6ST, TPSAB1, RND3, UCP2, CPS1, STAG3, HOPX,
PLTP, HBB, TENT5A, MT2A, CRH, RUFY3, SLC38A1, CKB, AQP3, CLC, MAPK13, RARRES1, HACD1, DSG1, KIF1B, RAP1GDS1, IRS2, S100A9, SST, PTX3, GGH, KIF20A, MT1X, CLU, CXCL14,
GIMAP4, DNM1L, TPSB2, LEPR, ACYP2, TNFRSF25, ADGRA3, TBC1D9, MSLN, MT1HL1, VSNL1, TCF4, MYLK, ACTN1, COL6A2, IDI1, FAM171A1, PLA2G2A, AZU1, MLF1, YES1, ID3, PLSCR3, PCBP4, STAP2,
PRC1, FABP7, CYBRD1, KIF5C, GCLM, MT1F, FCGR3B, NR3C1, TNC, SCG5, DLGAP5, TDO2, EIF5A, PSMD6, BCL3, GAL, TMEM45A, RRS1, C3, ARG1, PON2, CXCR4, SCEL

Down-regulated or lower (249):
NPTX2, PDK4, ARNT2, KDM6A, BLNK, OAS1, GBP2, COQ8A, GAREM1, ADAMTS2, TOB1, SPATA20, PDE4DIP, PBX1, CCT2, OMD, SIM2, IRF9, CHAC1, RAMP1, EEF1D, DUSP2, ARG2, KRT8, TRIM68,
IDO1, SPON2, SLK, NPR3, SYT17, GPC4, DHX32, SFRP4, LGALS3BP, OAS3, HSD17B2, ABCC5, SAMD9, ELF3, ASPH, RAD21, IFI44, EPS8, FOXF2, PEG3, SLC7A5, GCNT3, CYB561, NT5C2, LRRC15,
ATF4, PLLP, ANXA9, TGFBR2, CTSZ, CALHM2, SERPINA5, AMIGO2, ZNF544, LPAR6, DUOX2, OAS2, PPP1R3C, MUC5AC, RAB11FIP1, PAK1, GPR35, MN1, TSPAN8, COPB1, AGR2, HERC6, MX1, PTEN, NR1H2,
TM4SF4, COL10A1, PLXNB2, TAOK3, TESC, ITGBL1, ABCC3, LSP1, CCDC92, IFI27, C2CD2, ETV5, C1GALT1, NPAS2, PLEKHM1, STON1, KRT23, RGS5, GKN1, SPRY4, SSPN, INHBA, SPINK1, TOX3, LIPF,
MTMR11, RPIA, TFF2, RPS4Y1, CD1B, PLAAT3, RAB11FIP2, PPARG, GALNT3, COX7A1, PSCA, MPPED2, DLX5, IL1R1, ZDHHC6, LAMB3, LGALS4, CLDN18, RNF128, PHLDA3, GPX1, SLC25A6, HNMT, GSTA1, COG7,
CPT1A, PROM1, IGFBP6, SWAP70, ATP9A, EIF3H, RFX5, ZNF239, ACSL5, PTTG1IP, DIPK1A, DEPTOR, SERPINB1, STEAP1, VTCN1, NOP53, ZNF586, PDE8B, HSPB7, SLC16A4, ASPN, CTSE, LHFPL2, GULP1, ATP10A,
SUSD6, SLC12A7, DEPP1, ISG15, CSRP1, DOCK1, SULT1C2, ALDH1A1, OSBPL3, MET, EEF1A2, ANO1, PDZD2, EXT1, TMC5, ACOX2, SPINT1, MIA, USP18, SCGB2A1, GABRP, KRT13, PLS1, PTGIS, MOXD1,
DPP4, AREG, TRIM2, PTPN3, PENK, BPGM, PMEPA1, CDKN1A, RTP4, IFI44L, ATRX, SRC, EIF1AY, TSG101, GYG2, METTL9, IFI6, TALDO1, IPO13, SH3TC1, FBLN1, XYLT1, CHRM3, SPRR3, RNF19B,
RBM47, HERC5, LETMD1, IFI35, ADO, STAT6, PPFIBP2, G0S2, CYP17A1, RBP4, GMPR, ZNF217, ENPP4, TRIB2, SPOCK1, BST2, ANXA4, TES, CD81, GPR137B, CD1E, RBM34, NACC2, ANXA10, PDIA3,
ZNF415, PLA2G4A, IQCE, MCTP1, COMP, IFIT1, IFIT3, SIRT3, LY6E, HIRA, TFEC, THBS4, F5, RSAD2, ENAH, SPRY1, CYP1B1, CYP3A5, ATP6V1C1, TNFRSF11B, HSPA5, GSDMB, GRB7, STN1
